# CPC006 PL21 6H-ursolic acid-70.07

Organism: Homo sapiens
Source: Enrichr library LINCS L1000 Chem Pert
Set type: genes differentially expressed after treatment with a drug or compound
Resource: https://clue.io/

Up-regulated or higher (165):
ABCC6, ACO2, AGL, AK2, AKAP13, AKIRIN2-AS1, AKR1A1, ALDH1A2, ANKRA2, ANXA2P1, AQP1, ARHGAP19, ARHGAP22, ARHGAP28, ARID3B, ARID4B, ATP2B1, ATP6V0E1, ATP6V1C1, BABAM2, BATF, BEST2, BIN3-IT1, BRD3OS, BTD,
BZW1, C21orf91, CA12, CA14, CACNG5, CACYBP, CAPRIN1, CAV2, CBFA2T2, CBLL1, CCNC, CCND2, CDH3, CDHR1, CDK10, CDK18, CEP57, CEP76, CHML, CHRD, CIZ1, CLCNKB, CLTA, COCH, COPS7B,
COPS8, COX7C, CPD, CREB1, CUL5, CXCR5, CYP2R1, CYSLTR2, DDX31, DICER1, DLGAP1, DLGAP2, DLGAP4, DNMT1, DPF2, DSG2, ECEL1, EPHA3, EPM2A, EPS8, ERG28, EXOG, FBXO9, FOXG1, FRZB,
FXYD5, GAPDH, GMNN, GOLPH3, GPC4, GUF1, GYS1, HADH, HDC, HIC2, HOMER2, HSPG2, HUS1, ID4, IFNA14, IGF1R, IGFBP1, INHBE, ITGB3, ITGB5, ITGB6, KAZALD1, KAZN, KDM4B, KLK13,
LDAH, LMAN1, LPGAT1, LSM14A, MAP2K2, MARS1, MEIS3P1, MT1G, MTMR7, MVB12B, NAXD, NBR1, NCR3, NOTCH1, NPBWR2, NPHP4, NR0B1, NR0B2, NR2F6, NTRK2, OAT, OAZ2, OGT, OR2J3, PDGFRA,
PDLIM4, PIGF, PLCE1, PMP22, PMPCA, PNLIPRP2, POU3F2, PRDM16, PRPF18, PRPSAP2, PTPN21, PTPRJ, RARB, RC3H2, RRAGA, RRP1B, SFRP1, SHTN1, SIGLEC8, SPICE1, ST3GAL6, TBC1D1, TG, TGFB3, TM4SF1,
TRIM13, TRIM38, TRPM3, UBE2C, XK, XPNPEP2, ZNF783, ZNF787, ZNF79, ZNHIT2, ZNHIT3, ZNHIT6, ZWINT, ZXDB, ZXDC

Down-regulated or lower (47):
- ACKR4 (atypical chemokine receptor 4)
- ACSF2 (acyl-CoA synthetase family member 2)
- ADAMTS7 (ADAM metallopeptidase with thrombospondin type 1 motif 7)
- ADCY2 (adenylate cyclase 2)
- AMZ2 (archaelysin family metallopeptidase 2)
- AP1M2 (adaptor related protein complex 1 subunit mu 2)
- APC2 (APC regulator of Wnt signaling pathway 2)
- APOC4 (apolipoprotein C4)
- APOD (apolipoprotein D)
- ARF1 (ARF GTPase 1)
- ARL6IP4 (ARF like GTPase 6 interacting protein 4)
- ARRB2 (arrestin beta 2)
- ASGR2 (asialoglycoprotein receptor 2)
- ASH1L (ASH1 like histone lysine methyltransferase)
- ATP2A3 (ATPase sarcoplasmic/endoplasmic reticulum Ca2+ transporting 3)
- BHMT2 (betaine--homocysteine S-methyltransferase 2)
- BRCA2 (BRCA2 DNA repair associated)
- CALU (calumenin)
- COG7 (component of oligomeric golgi complex 7)
- CPE (carboxypeptidase E)
- CYP1A1 (cytochrome P450 family 1 subfamily A member 1)
- DDX19A (DEAD-box helicase 19A)
- DNAH17 (dynein axonemal heavy chain 17)
- DNAJC4 (DnaJ heat shock protein family (Hsp40) member C4)
- DNAJC9 (DnaJ heat shock protein family (Hsp40) member C9)
- DUSP4 (dual specificity phosphatase 4)
- FGA (fibrinogen alpha chain)
- FLJ11292
- FN1 (fibronectin 1)
- GATA3 (GATA binding protein 3)
- GOLGB1 (golgin B1)
- GP2 (glycoprotein 2)
- GUCY1A2 (guanylate cyclase 1 soluble subunit alpha 2)
- HTR2C (5-hydroxytryptamine receptor 2C)
- IL13RA1 (interleukin 13 receptor subunit alpha 1)
- MYO1F (myosin IF)
- PKLR (pyruvate kinase L/R)
- PRB1 (proline rich protein BstNI subfamily 1)
- PTK2 (protein tyrosine kinase 2)
- PVRIG (PVR related immunoglobulin domain containing)
- QTGAL (queuosine-tRNA galactosyltransferase)
- RAB27A (RAB27A, member RAS oncogene family)
- RBMS1 (RNA binding motif single stranded interacting protein 1)
- SLC25A16 (solute carrier family 25 member 16)
- ST7 (suppression of tumorigenicity 7)
- TARBP1 (tRNA guanosine 2 -O-methyltransferase TARBP1)
- TPM1 (tropomyosin 1)
